Organism: Homo sapiens
Source: Enrichr library LINCS L1000 Chem Pert
Set type: genes differentially expressed after treatment with a drug or compound
Resource: https://clue.io/

Up-regulated or higher (108):
ABCB6, ACD, ADGRG1, ANK2, APMAP, ARHGAP19, ARHGAP22, ASCL1, ASPN, BNIP3, CAST, CEP76, CHGA, CLCNKB, CLTB, COL4A3, COPS7B, CPD, CTSE, CXCR5, DLGAP2, DNMT1, DPT, DTNA, EPHX2,
FBXO24, FOXM1, FPGS, FSD1, FZR1, GFUS, GNAT1, GNG5, GRIK1, GTPBP8, HAVCR1, HLA-DRA, IER3, IFNA14, IFRD1, IGHM, IGHMBP2, IL16, IL22RA1, IMPG1, INPP5B, ITGB1BP1, ITIH4, KBTBD11, KCNC3,
KCNK15, KLHL26, LGR4, LHX1, LOC100499177, LOX, LY75, MARS1, MBNL1, MOCS2, MOG, MPZL1, MSX1, NCAPD2, NFKBIB, NPEPL1, NPM1, NQO2, NTRK2, OAT, P2RY13, PCGF1, PDE6G, PIP4K2A, PNLIPRP2,
PPFIBP2, PRDM16, PRR16, PSORS1C2, PTMA, RBKS, REEP4, RELB, RNF167, RNF19B, RPA1, RPAIN, RPL28, RREB1, SASH3, SEC63, SFRP1, SH2D3A, SHTN1, SUB1, TCF12, TCP11L1, TM4SF1, VEGFA, WNT7A,
WSB1, WSB2, YME1L1, ZNF783, ZNF79, ZNHIT2, ZNHIT3, ZNHIT6

Down-regulated or lower (40):
ADCY2 AGK ANXA11 APOA1 ARHGAP26 ARHGAP35 ARL2BP ARL4C ART3 ATF4 ATP2C1 BCLAF1 CASP10 CASP2 CCDC22 CCNF CELSR3 CLEC11A CMPK1 CPNE3 CRY2 CSTF1 DHRS7B DLEC1 DNAL4
ESS2 EVA1B FDPS GOLGB1 H2AC11 NOLC1 NTRK2 NXT1 PLXND1 RETREG2 RMC1 SMC4 SZRD1 ZNF287 ZNF862

Gene set: CPC001 HCC515 24H-obaa-10.0
